GSE123734_1_v_0_mien1_human
Homo sapiens, Harmonizome dataset RummaGEO Gene Perturbation Signatures

ht 29 wt wild type cell line cells replicate vs ht 29 ko mien1 pmien1 x (mien1 ko) cell line cells replicate (RummaGEO, )

Study: GSE123734
Link: https://rummageo.com/term-search?q=GSE123734
Set type: gene perturbation
Association: gene-gene perturbation associations by differential expression of genes across RNA-seq samples from NCBI GEO
Measurement: gene expression by RNA-seq

Increased expression (807):
AAR2, AARS2, ABCB6, ABCB9, ABCD1, ABCF2, ABHD4, ABTB2, ACKR5, ACP2, ACTR5, ADAM19, ADAM8, ADAMTS15, ADCK2, ADCY4, ADD1, ADGRB2, ADGRF1, ADGRG1, ADGRG5, AEN, AFAP1L2, AGPAT3, AHDC1,
ALDH1A1, ALDH3B2, ALG1, ALG12, ALOX5, ANGPTL2, ANKRD13B, ANKRD22, ANKRD35, ANKRD54, ANO3, ANXA6, AP1M1, AP2A2, AP3D1, APLP2, APMAP, APOL2, APOLD1, AQP3, ARC, ARF3, ARHGAP1, ARHGAP27, ARHGEF10L,
ARHGEF19, ARL4C, ARPIN-AP3S2, ATP2A3, ATP2C2, ATP5MF-PTCD1, ATP6AP1, ATP6V0C, ATP6V0D1, ATP6V0E2, AXIN2, B4GALT1, BACE1, BAHCC1, BCL9L, BCS1L, BDNF, BET1L, BFAR, BGN, BHLHE41, BLVRA, BMERB1, BRD2, BRD3,
BYSL, C11orf21, C1QTNF1, C1QTNF6, C2orf81, CABLES1, CABP4, CADPS, CALB2, CALM1, CALR, CANT1, CAPN2, CATSPER1, CBR1, CBX6, CCDC69, CCDC88B, CCND3, CD151, CD276, CD37, CDHR5, CDK8, CDYL2,
CEBPA, CELSR1, CENPS-CORT, CGN, CHID1, CHST11, CHST4, CIAO1, CIAPIN1, CLDN9, CLPB, CLPTM1L, CMPK2, CNN2, CNNM4, CNOT12, CNPY4, COG4, COL16A1, COL18A1, COLGALT1, COPS7B, COTL1, CPLANE2, CPNE1,
CPNE2, CPT1A, CRABP2, CRAT, CRB2, CSF1, CSRP1, CSTB, CSTF2, CTRL, CTSD, CTTN, CTTNBP2, CXCL1, CXCL8, CYB561, CYB561A3, CYB561D1, CYP26A1, DAGLA, DAGLB, DAPK1, DCBLD2, DDA1, DDX27,
DDX56, DEGS2, DENND3, DESI2, DHX37, DHX38, DKC1, DMBX1, DNAAF5, DNAJC11, DNAJC5, DNM3, DOK3, DOK7, DPH1, DPH2, DPP9, DPYD, DRAM1, DUSP5, DUSP7, ECE1, EEF1A2, EEIG1, EFHD2,
EFNB1, EFNB2, EHD1, EHD4, EIF3B, EIF4G1, ELF5, ELFN2, ELOVL1, EMP1, ENG, ENTPD6, ENTREP3, EOLA1, EPHA1, EPHB6, EPHX1, EPN3, EPS8L2, ERAP2, ERBB2, ERGIC1, ETV7, FAM110C, FAM117B,
FAM219A, FAM78A, FBXL18, FCHO1, FKBP4, FLAD1, FLII, FLNA, FOSL1, FRMD8, FSIP1, FTSJ3, FUT3, GAB3, GABRP, GALNT12, GALNT14, GATA3, GATAD2A, GATD1, GCC1, GEMIN4, GGCX, GGT1, GJB2,
GLYAT, GLYR1, GMEB2, GMPPB, GNA12, GNA14, GNA15, GNAZ, GNB1, GOLGA2, GOLGA7B, GPC1, GPD1, GPR153, GPR157, GPR39, GPRC5C, GPRIN1, GPT2, GPX3, GSTK1, H1-0, H2AC11, H2AC6, H2BC11,
H2BC12, H3C13, H3C7, H4C15, HELZ2, HIVEP3, HKDC1, HLA-B, HLA-C, HLA-DQA1, HMGA1, HMOX1, HOXA11, HOXB2, HRAS, HRCT1, HRNR, HSPA12A, HSPA5, HYOU1, IDS, IFI27, IFI44, IFI6, IFIT3,
IFIT5, IFITM2, IFITM3, IFNLR1, IFRD2, IGF2, IGLON5, IGSF9, IKBKE, IL15RA, INPP5D, INTS5, IPO4, IQCE, IQCN, IQSEC2, IRAK1, IRF2BPL, IRF5, ISG20L2, ISL1, ITGA3, ITGB5, JAG2, JPT2,
JSRP1, JUP, KAT2A, KAZN, KCNH8, KCNK6, KCNQ4, KCTD10, KCTD5, KDM1A, KDM6B, KHSRP, KIAA0513, KIF21B, KIF26B, KLHDC7A, KLHL21, KLHL25, KLHL26, KLHL29, KLHL30, KLK6, KNOP1, KRT20, KRT80,
KSR1, KSR2, L3MBTL2, LAD1, LAMP1, LEF1, LETM1, LGALS3BP, LGALS9, LIMK1, LIMS2, LIN7A, LINGO1, LIPT2, LIX1L, LLGL1, LMNB2, LPCAT1, LRG1, LRRC10B, LRRC20, LRRC41, LRRC59, LRRC75A, LRRC8A,
LRRN4, LSM14B, LY6D, LY6E, LYNX1, MAB21L4, MALL, MAMDC2, MANEAL, MAP2K3, MAPK13, MAPRE3, MARK2, MARS1, MAST4, MCF2L, MCIDAS, MCM7, MED20, MED22, MED24, METAP1, METTL13, MEX3A, MFNG,
MFSD11, MFSD2A, MID1IP1, MKNK2, MLKL, MLLT1, MMEL1, MMP24, MMP7, MMRN2, MOB3A, MOB3C, MON1A, MON1B, MOV10, MRC2, MSRB1, MSX2, MTA2, MTHFR, MTSS2, MUCL3, MUSK, MX1, MX2,
MYD88, MYO1B, N4BP3, NACC1, NACC2, NAGA, NCDN, NCOA5, NCS1, NECTIN1, NELFCD, NFYC, NHSL3, NKD1, NLGN2, NLRC5, NLRP6, NMT1, NNMT, NOC2L, NOL6, NOL9, NOM1, NOP2, NOPCHAP1,
NOVA2, NPPC, NR1D1, NR2F2, NRGN, NTSR1, NUP93, OAS1, OAS2, OAS3, ORAI2, OSBPL5, OSGIN1, P2RY2, P3H1, PABPC4, PADI1, PALD1, PANX2, PARP12, PARP9, PCYOX1L, PDCD11, PDGFB, PDIA4,
PDXK, PECR, PEDS1-UBE2V1, PELO, PEPD, PFAS, PFKP, PFN2, PGAM5, PGGHG, PHETA2, PHEX, PHGDH, PHLDA1, PHLDB1, PHRF1, PI4KB, PIAS3, PIGO, PIGT, PIK3R3, PIP5K1C, PITX2, PKMYT1, PKP3,
PLA2G2F, PLA2G4F, PLEC, PLIN4, PLK2, PLPPR2, PLSCR1, PLTP, PLXNA1, PLXNB2, PLXND1, PMEPA1, PML, POLGARF, POLM, POLR3H, POMT2, POTEF, PPAN-P2RY11, PPIL2, PPL, PPP1R18, PPP2R2C, PPRC1, PRICKLE3,
PRKCA, PRKCD, PRMT2IP, PRMT5, PROCR, PROM2, PRR5L, PRSS23, PRXL2B, PSMB2, PSMB8, PSMB9, PSMD11, PSMD13, PSMD2, PSMD3, PTBP1, PTGES, PTGS1, PTPN1, PTPN18, PTTG1IP, PVR, PXDC1, PXDN,
PYGB, PYGO2, QPRT, QSOX1, RAB11FIP3, RAB19, RAB3D, RAB8A, RAC2, RAP2B, RAPGEFL1, RARA, RARG, RASA3, RASGRF1, RASSF3, RBM10, RBM14-RBM4, RBM19, RDH10, REEP6, RELA, RGS14, RGS3, RHBDF2,
RHOB, RHOF, RIC8A, RIN1, RIPK3, RIPK4, RNASEH1, RNF24, RNF39, RNF40, RNF43, ROM1, RPAP1, RPN2, RPS6KA2, RRP12, RRP36, RRP7A, RRP9, RTEL1, SACK1A, SACK1C, SACK1D, SACK1F, SAMD14,
SAMHD1, SAPCD2, SARDH, SARM1, SART3, SBK1, SCNN1A, SEC14L2, SEC14L3, SEC61A1, SEMA3F, SEMA6B, SENP3, SEPTIN6, SERINC2, SF1, SF3A1, SFTA2, SFTPA2, SFXN3, SGK1, SGK3, SH2B3, SH3BP2, SH3KBP1,
SH3TC1, SHC1, SHF, SHPK, SIGMAR1, SIRT3, SKAP1, SLC12A7, SLC16A3, SLC16A5, SLC1A1, SLC1A4, SLC25A22, SLC25A23, SLC27A4, SLC28A3, SLC2A6, SLC35A2, SLC35A4, SLC37A1, SLC38A12, SLC38A7, SLC43A2, SLC44A2, SLC45A3,
SLC46A1, SLC4A11, SLC52A3, SLC5A6, SLC7A5, SLC8B1, SLCO3A1, SLCO4A1, SLFN5, SMARCD1, SMARCD2, SMG5, SMIM44, SMPD3, SMTN, SNN, SNX12, SNX18, SNX8, SORD, SOWAHB, SP140L, SP2, SP5, SP6,
SPATA2, SPDEF, SPECC1, SPNS2, SPNS3, SPTBN2, SPTBN5, SRD5A1, SRL, SRMS, SRSF4, SSRP1, ST3GAL5, ST6GALNAC4, STEAP1, STIMATE, STING1, STIP1, STK10, STK32C, STK40, STRA6, STX2, SULT2B1, SURF4,
SYNPO, SYS1, SYT12, SZRD1, TAF3, TAF4, TALDO1, TAPBP, TARBP2, TBC1D14, TBC1D24, TBC1D30, TBX10, TCF21, TCF7, TCF7L1, TCOF1, TCTN2, TEF, TEX13C, TFE3, TGFB2, TGFBI, TGM2, THBS1,
THOC5, TIMP2, TIRAP, TKT, TLE1, TM9SF4, TMBIM1, TMEM109, TMEM185A, TMEM201, TMEM45B, TMEM62, TMEM8B, TMEM92, TMX4, TNFAIP2, TNFRSF1A, TNFRSF21, TNFSF13, TNNC1, TOM1, TOMM34, TOP1, TOX2, TPD52L2,
TRERF1, TRIB1, TRIB2, TRIM16, TRIM24, TRIM27, TRIM47, TRIM62, TRIOBP, TSHZ1, TSHZ2, TSKU, TSPAN32, TSPAN9, TSR1, TTC22, TTC39A, TTC7A, TTC7B, TTC9, TTLL12, TUBB, UBA1, UBE2L6, UBE2O,
UBE2R2, UBIAD1, UBL4A, UBTD1, UBTF, UGDH, UHRF1, UPF1, UPK3B, URGCP, USB1, USP5, UTP4, VAC14, VARS1, VAV2, VCP, VDR, VIPR1, VOPP1, VPS18, VSIG10L, VWA2, WDR4, WDR55,
WDR73, WDR81, WFDC2, WFS1, WHAMM, WNT10A, WWOX, WWP2, WWTR1, XPO6, YRDC, YTHDF1, ZBTB47, ZBTB7C, ZC3H7B, ZDHHC14, ZDHHC18, ZFAND3, ZFAND5, ZFP36L1, ZFYVE28, ZMIZ2, ZNF213, ZNF335, ZNF341,
ZNF385A, ZNF467, ZNF469, ZNF710, ZNF783, ZNF786, ZSWIM5

Decreased expression (1031):
MOGAT3, PDZRN3, ZNF567, CHRNE, LPIN3, SH3YL1, BTN2A2, MYO1D, SYNCRIP, CST4, GRID1, FLRT3, ALDOC, SH3BGRL, ERI1, LURAP1L, P3H2, CKMT1B, PEAR1, DKK1, ATP1B1, VSIG1, PDE8A, EFL1, DECR1,
CPVL, FNBP1, ASF1A, FIG4, RTKN2, PPP2CB, ZDHHC11B, STXBP5, RNF183, LACTB2, GPRIN2, RAB27A, IRF8, CYP4F12, PCSK9, ACSL3, ERMAP, THNSL2, PARM1, ZNF525, TRABD2B, AKR1C2, SYNE1, QTMAN, TMEM18,
CSRNP3, AFTPH, FAM221A, CRACDL, SLC4A4, EPHB3, MYEF2, CXCR4, BCHE, LY75-CD302, NEMP1, TRIM4, PXMP2, KLF12, CHPT1, CDH15, LYPLA1, AK9, CD200, WIPF3, CCDC126, LRRC53, GNAI1, RHPN2, BNIP3L,
BLMH, GSTA4, PDE5A, UBE2Q2, SIAE, NR0B2, HNF1A, ZDHHC23, CA8, MOB3B, CC2D2A, PHIP, ZNF550, TP53INP1, SAMTOR, SLC9D1, TGFB1I1, SCML1, CCPG1, GUCA2B, LONP1, MTFR2, NIBAN1, SSTR1, ZBTB2,
NEIL3, IFNGR2, MEST, SLC38A5, MZT1, ZNF260, TACC1, FXYD3, PPARGC1A, ACOXL, ZNF761, CSPG4, ARB2A, RARS2, TEK, INSIG1, HEPH, CCN2, COQ8A, FER1L6, SNX3, CCNI2, CDR2, ARHGAP18, CAV2,
MPZ, CLDN1, DPP4, KCNJ3, C1orf21, PLIN2, GRK5, PLK4, PARD3B, GLUL, MAOA, SLCO2B1, CHRD, ZNF112, TPBG, SAV1, FBXL4, OBSL1, AGR3, COBL, UBE2J1, MYO6, AIFM3, COX11, BKGD,
MAGEA6, ZBTB10, MYO7B, KLF9, AIG1, ZNF614, NUB1, GPX8, NEUROG3, PNRC2, SIRPA, LARGE1, IYD, MGAM2, MTRES1, KALRN, CAPZA2, PGM1, NDUFAF6, MAGEA12, ATF3, CARD8, IL1RN, MS4A8, NANOS3,
GPR160, UBE2B, PDE4B, CCDC149, AKR1C1, ZNF573, IGFBP2, LGR5, INSM1, RBM3, GDPD5, GARRE1, ZNF253, COL27A1, TMPRSS2, ARGLU1, DEPTOR, FBXO30, CKAP4, BACE2, PRKACB, BTG2, PHKA2, F2R, TRAF3IP2,
LTBP1, CORIN, FAM149B1, ZNF91, F3, ABCG2, LGALS4, SLC35D1, IBTK, LAMC2, DZIP3, RCOR2, TCEA1, PAIP2B, NT5E, LAPTM4B, NEB, SESN3, EGLN1, CCNL1, NHSL1, WDR27, ARSI, MBNL2, PON2,
PEX7, CNN3, GLO1, ECI2, SGSH, SOX6, C2orf72, SH3BGRL2, TSPAN12, FAM13A, RAD21, NFATC2, ORC3, RAI14, ZNF160, NIPSNAP2, NDNF, ZIM3, REEP5, EPAS1, SERPINE1, FCGBP, E2F8, GRB10, IDNK,
PLBD1, PEX2, GALNT5, UBA2, ZNF350, HTATSF1, HYAL4, PGM5, HSPA2, ZNF655, MAOB, CACNG6, ZSCAN5A, OPN3, CAPRIN2, S100A10, CSPP1, DYNLT3, KDM3A, CCDC25, NEK3, ARHGAP24, SH2D4A, CPLANE1, ZNF395,
FXYD2, CHD1L, SYTL5, MIA, TADA1, MANEA, SLC44A3, PGM3, SLITRK6, CEBPG, AUTS2, P2RX4, PI4K2B, PIGZ, FBXO32, GCNT3, ZNF83, SMPDL3A, NEURL1B, COMMD3-BMI1, RASL11A, AMT, NLRP4, AMOT, RNF103,
C1orf115, NHERF4, IL13RA1, ELAPOR1, ITPRIPL2, WTAP, MIMS2, MMP14, NECTIN3, RPS12, BET1, ATG5, IFNGR1, ZNF22, CEMIP, ATP11C, PI3, DEPDC7, ANXA13, OVOL2, SNX9, C3orf52, BTBD1, STK38L, GPD1L,
CES3, GRAMD1C, SLC18B1, NDRG1, PLSCR4, C3orf38, LYRM2, PLAC8, TSPYL1, EGLN3, LUM, SLC60A2, YIPF4, CCDC68, GOLGA6L9, ARRDC4, TRAM1, CLK4, RAB4A, PAPSS2, TENT5A, SQOR, MCUB, RWDD2A, ZNF251,
AOC1, SLC39A5, GRIK4, DACH1, KIF19, CALCOCO2, LYSMD4, ID2, INTS6L, SNX14, SLC25A15, MOSMO, GBE1, SESN1, CLU, BCAP29, MTRF1L, AKAP7, IFT74, LYPD6, SLC22A23, AZGP1, OXR1, NEDD4, ZNF552,
PM20D2, AP3M2, SPTLC3, PCOLCE2, DHFR, RNF128, TSLIG3B, RAB29, AK3, SDR16C5, UAP1, PPP1R2, VTA1, PLCE1, LPAR6, HMGCS2, LARGE2, STXBP3, RAB3B, TOX3, CDH17, PKN1, MXI1, EPB41L2, SHROOM4,
TPMT, MASTL, PTGER2, PLEKHF2, MATN2, ROBO3, MCAM, ITPRID1, SWAP70, LYN, MSLN, VDAC3, URI1, PLCB4, PNPLA8, ALDH1A3, CDX2, TMEM65, ZNF462, CDK19, TXK, SLPI, SOD3, RTN4IP1, DCP1B,
EPHA10, RALA, CREB5, DMKN, GNG7, KLHDC2, GABRA2, GPRIN3, TNFRSF11A, SLC20A2, KIAA1549, MIS18BP1, ANKZF1, MAP3K5, LSM14A, FUCA2, XRCC4, SYCP2, RPRD1A, NR2C1, QRSL1, FMNL2, PITRM1, ADH6, RRAGB,
SREK1IP1, RNF141, B4GALT4, ZNF383, TPD52, EPHX4, CKMT1A, GPLD1, CYBRD1, SERPINB9, HHLA2, LMBRD1, TAOK3, COLEC11, ANKRD10, OR51E1, PLCL2, TMEM168, NEDD9, TSPAN3, FMO5, B3GNT7, NOSTRIN, ZNF84, CENPC,
TCEAL8, TINAG, CDC50A, SETBP1, DARS1, ARID4A, TMT1A, NT5DC1, SLC26A11, FAM169A, NFIL3, AGGF1, PLOD2, NIPSNAP3B, PLA2G4A, ZNF227, MTHFD2, SNX2, KHDC4, LAMB1, GABARAPL1, ZDHHC2, SUCLG2, SORBS3, WNK4,
DBN1, PCGF5, PRAP1, BAMBI, PDCD4, PMS1, ZNF224, GAB2, IL17RD, MIA3, PLCG1, ADH1C, ANK1, CFAP44, UQCRFS1, AGTPBP1, UNC93A, LEPROTL1, AKR1B10, DNAH1, PTGS2, RETNLB, SLC22A5, ADIRF, TUBE1,
ECH1, TRABD2A, SLC38A1, HBP1, SLC35B3, CEACAM1, ASNS, PEX3, OTULINL, TFDP2, LGMN, AHI1, MIEN1, CGNL1, IGSF10, MTARC2, ZNF69, TP53INP2, MOCS1, ELMOD2, LIPH, PALLD, TAX1BP1, CEACAM5, ZNF221,
SSR3, SLC7A2, PPP1R9A, SEPTIN10, RBL2, BTG1, ADGRG7, NNT, GGACT, CA2, PRB2, ARAP3, ZNF585B, RIDA, TSPAN6, MAD2L1, DCUN1D2, PALM2AKAP2, COXFA4L2, ZNF875, FABP1, DOCK11, UNC50, FOXA2, CDA,
RBL1, NPNT, ITGAM, SLC6A20, CNTNAP2, DCPH1, ZNF727, APOBEC3F, GINM1, UBXN10, CCNG1, SEC14L4, SLC17A5, PDPK1, EDA, RNF144B, DNAH3, DAPK2, HIBADH, IGSF1, NCAN, MTFR1, HBS1L, ZHX1, MTRF1,
ZNF585A, EZR, P4HA1, ASH2L, DLL1, GIPC2, UST, TCEA3, CDK5RAP3, HECA, CSAG1, ANKRD27, ZFAND1, ERLEC1, ZNF45, CYB5R4, ZNF681, PDE4A, ZNF181, CLDND1, CD74, DDC, NGEF, YPEL5, ACSS2,
SAXO6, TNFRSF10D, FERMT1, AIF1L, VWA5A, CYP2B6, MGAT4A, PBK, IL17RB, COL4A2, GRAMD1A, ZNF320, SERPINB1, TMEM117, PHC1, SLC30A9, PGRMC2, REPS2, TCAF1, TOMM20, ZNF223, PYGL, GPC4, ATL2, ICA1,
BCL11B, ZNF736, GALNT1, SOAT2, NIPSNAP3A, APOBEC3B, STX7, SERINC1, HMGCS1, KLHL24, AP3S1, MRAS, LGALS8, ALDH1L1, AGPAT4, SLC23A3, ZNF480, WASF1, DNAH8, ADPRM, MBIP, OPTN, PPIL4, SCYL3, CD99,
ANKS4B, ALPK1, KIF13A, TXNIP, CCDC183, RNASE1, DCUN1D4, PRELID2, RASGEF1B, LRATD1, TARS3, LYPD8, SGSM3, PHGR1, PCDHB16, LDLRAD3, EDN1, ZFP14, MTARC1, MCMDC2, SERPINE2, RYK, STBD1, MAGEA3, SLC38A11,
PTPRK, BCKDHB, AXL, SENP6, ZNF234, ANGPT1, CCDC91, ZNF432, REPS1, KIAA0319L, FOXD1, DLL4, CEACAM6, SYT13, MUC13, TCAF2, BCL2L14, HNRNPUL1, BNIP2, SORBS1, PCMTD1, BHLHE40, DPYSL2, RAVER2, YAE1,
ERC2, ZNF226, LARP1B, USP45, PDZK1IP1, IHH, CD47, NR3C2, CRACD, IMPA1, EIF4A2, ZNF888, PNPLA4, RABGEF1, VGLL1, THRB, ARSL, P3H3, FAM135A, DNAJC12, CD24, PTP4A3, CASK, SEPTIN8, LVRN,
SLC43A1, ARHGAP42, RNGTT, TBC1D15, ANXA4, MFSD6, CRY1, GDF11, SUN1, PPFIBP2, KCTD12, RNASE4, ADCY5, TCEAL6, CACNA1H, ARL14, KCMF1, USP13, EHHADH, B3GNT6, NUS1, AGR2, PROS1, ADSL, ZKSCAN1,
NDRG2, PLEKHB1, LTV1, RARRES1, BTBD8, AASDH, PPP1R3B, HEPACAM2, INSR, WDR91, CCNG2, TPPP, BAZ2B, CDC40, CCNC, CCDC18, CMBL, SNX7, PERP, GSTO2, KATNA1, LRP11, CNTLN, BAAT, APOBEC3C,
ECHDC1, CAV1, IDH1, NREP, HOPX, HDAC2, ARMCX6, PNKD, RPAP2, ZNF613, CADPS2, DEK, SLC26A2, SPIRE2, EHD2, ZNF473, ABCB1, SYT17, ANG, TTK, SLC2A10, ALDH6A1, CAPN13, WIPI1, CYP27A1,
PON1, PIK3IP1, EZH2, SLC22A3, NGLY1, SNX16, STAT5A, HERPUD1, HDDC2, MYCL, IQGAP2, SMARCA1, VSIG2, SLC35A1, CCDC28A, HJURP, NSUN7, KLHL5, SOD2, CXCL17, LDAH, GRK3, P4HA2, BZW1, HINT3,
ZUP1, ZBTB24, ST6GAL1, CPOX, JPH1, RRM2B, SAMD5, TESK2, SLC6A3, IDI1, PIP5K1B, ZNF850, FBXO5, RASD2, XPO7, PAQR6, LRP8, SH3PXD2B, SLC14A1, FGF9, MTUS2, ZNF571, ZNF577, TMC4, EEF1A1,
FBXO25, CAAP1, GSAP, TSPAN8, NOX1, PIGN, FBXO8, SEPSECS, HMGN3, NUP43, HSF2, GPATCH1, SRSF11, ACAD8, PRLR, TFF3, DCBLD1, AK4, PPFIA4, STARD13, CD302, LYSMD1, CCL15, GOLGA8A, TTC33,
HTR1D, PNRC1, ERBB3, GRB14, MAP7, PLCXD2, TMEM181, PRSS12, PPP1R14C, IFT57, PDLIM1, NUCKS1, ZNF300, RAMP1, CDX1, PHLDB2, PPP2R2A, STK39, ZNF611, BRD8, OXCT1, S100A4, TNRC6B, ZNF605, CHRFAM7A,
CIBAR1, SEC63, MIGA1, TELO2, ZNF302, RHOQ, AUH, OLA1, REG4, PAX4, GGT6, JADE1, KLK12, SEPHS2, LGR4, SCN8A, DHX40, TRMT11, ATF7IP2, DPY19L4, ADGRG6, RSPH3, TNS1, ZNF329, SLC16A10,
CYSTM1, MKRN3, TCP1, SLC16A1, PDHX, TPD52L1, FMOD, TENT2, NEURL1, SLC25A43, MAL2, ELAPOR2, HNMT, PDSS2, NAB1, ZNF283, ZNF607, SCIN, ATOH1, TBCEL, A4GALT, MCM8, MCCC1, MTHFD1L, HPGD,
SPINK1, CCNE1, TRPA1, ALDH5A1, TNFRSF11B, RIMBP2, CDCA2, FOLR2, DSPP, SOAT1, KLF4, NCAPH, CDCA7, STARD4, GPAT4, ADAM28, RCN1, SLCO1B3, MTO1, CPNE7, FYN, DDHD2, CNKSR3, NUDT12, RNF146,
CDCA7L, MYB, GPA33, CCNDBP1, TPPP3, SCAF8, VNN1, MUC3B, ZNF618, SELENOS, MTBP, CYP2S1, NEBL, CFH, PNISR, HOMER2, FLVCR2, ZNF649, TCEAL1, CARMIL2, GUCA1ANB-GUCA1A, CD164, SIPA1L2, ANXA5, INTS10,
FLG, CTSE, TSPYL4, NXPH4, TMPRSS4, KCTD15
